Organism: Homo sapiens
Source: Enrichr library SysMyo Muscle Gene Sets
Set type: genes differentially expressed in disease samples or models against controls
Resource: http://sys-myo.rhcloud.com/

Down-regulated or lower (31):
- CSTF1 (cleavage stimulation factor subunit 1)
- CXCL5 (C-X-C motif chemokine ligand 5)
- TFPT (TCF3 fusion partner)
- SAP18 (Sin3A associated protein 18)
- ID1 (inhibitor of DNA binding 1)
- FOLR1 (folate receptor alpha)
- FOXC2 (forkhead box C2)
- CNTFR (ciliary neurotrophic factor receptor)
- ID3 (inhibitor of DNA binding 3)
- RRM2 (ribonucleotide reductase regulatory subunit M2)
- SOX5 (SRY-box transcription factor 5)
- GJB3 (gap junction protein beta 3)
- MYT1L (myelin transcription factor 1 like)
- TSC22D3 (TSC22 domain family member 3)
- CXCL1 (C-X-C motif chemokine ligand 1)
- GM10094
- NSMF (NMDA receptor synaptonuclear signaling and neuronal migration factor)
- TEKT1 (tektin 1)
- IER3 (immediate early response 3)
- IL6 (interleukin 6)
- TFF1 (trefoil factor 1)
- NIPSNAP1 (nipsnap homolog 1)
- INPP1 (inositol polyphosphate-1-phosphatase)
- PRL7A2
- TRIB3 (tribbles pseudokinase 3)
- MAPK8IP3 (mitogen-activated protein kinase 8 interacting protein 3)
- GPLD1 (glycosylphosphatidylinositol specific phospholipase D1)
- GAS6 (growth arrest specific 6)
- DSC2 (desmocollin 2)
- PJA1 (praja ring finger ubiquitin ligase 1)
- HTATSF1 (HIV-1 Tat specific factor 1)

Gene set: MGS128 C2c12 myotube diff v undiff PMID 12837262
Study: PMID:12837262
